Organism: Homo sapiens
Source: Enrichr library RNAseq Automatic GEO Signatures Human
Set type: genes differentially expressed between conditions of a GEO RNA-seq study

Up-regulated or higher (250):
ABCA1, ABCG1, ACHE, ACTA2, ADAM19, AHRR, AL513122.1, ALDH8A1, ALPK3, AMBRA1, AMOTL2, ANK1, ANKRD33B, ARHGEF2, ARHGEF40, ARID1A, ATG16L2, ATXN2L, BAG3, BCL3, BCORL1, BDKRB2, BMAL1, BTG2, BTG3,
CACNA1G, CAV1, CCND1, CD83, CDC14A, CDC42BPG, CDK11A, CDKN1A, CDKN1B, CELSR3, CEP85L, CFAP184, CHPF2, CNOT12, CNTNAP1, COL27A1, CPEB3, CPEB4, CRAMP1, CREBBP, CREBRF, CSF1, CSNK1G1, CYLD, CYP4F2,
CYP4F3, DDR1, DGKA, DNAH17, DNAI3, DNAJB1, DNAJB4, DSC2, DUSP10, DUSP16, DUSP8, DYRK1A, E2F2, E2F7, ELMO1, EMILIN2, EP300, EPC1, EPHA2, ERAP1, ERC2, FAS, FBXW7, FILIP1L, FMNL1,
FNDC3B, FOSL2, FOXJ1, FST, FUT1, GADD45B, GALNTL6, GDF15, GLIS2, GRHL1, GRHL3, GRPR, GSE1, GTF2IP13, H3C6, HAPLN3, HCN4, HELZ2, HID1, HIVEP2, HLA-F, HMOX1, HSPA1A, HSPA1B, HSPA6,
HSPA7, HSPH1, ID3, IFNA22P, IFNLR1, IKZF3, IL32, INO80D, INPP5D, ITGA1, JAM2, KCNS3, KDM2A, KDM6B, KIF1A, KIF21B, KIF5C, KLF11, KMT2A, KRCC1, LATS2, LIF, LRP4, MAFG, MAFK,
MAP3K12, MAP3K9, MAPK11, MAST4, MEF2D, MICAL1, MIER3, MOB3C, MSX2, MT-CYB, MTCL2, MTCL3, MTF1, MTND2P28, MXD1, NAB2, NACC2, NECTIN4, NFATC4, NFKB1, NFKB2, NFKBIA, NGFR, NIBAN1, NOL4L,
NOTCH1, NPEPL1, NTNG2, OAS3, PAMR1, PARP10, PGF, PHF12, PHLDA3, PHLDB3, PIDD1, PIK3IP1, PLEKHG1, PLK2, PLK3, PLXNA3, PLXNB1, PLXNB2, PLXNB3, PML, PNRC1, POU2F2, PPL, PPM1D, PPP1R15A,
PPP1R18, PPTC7, PRDM1, PTCHD4, RBM15, RELB, RGL1, RHBDF1, RP3-403A15.5, RRM2B, RSPO1, SAMD4A, SAP130, SCN4B, SCUBE3, SESN2, SH2D3C, SIPA1L2, SIRT4, SLC12A4, SLC16A6, SLC30A1, SLC30A3, SLC8A3, SMAD7,
SNAPC4, SOCS3, SPATA18, SQSTM1, SUSD6, SYTL1, TAP1, TAPBP, TECTA, TET3, TGFA, TIPARP, TMEM63B, TNFRSF10B, TNFRSF10D, TNFSF9, TNRC6C, TNXB, TP53INP1, TP53INP2, TXNIP, UBA7, VEZF1, WASL, XPC,
YPEL3, ZBTB2, ZBTB4, ZBTB40, ZBTB7B, ZC3H12C, ZCCHC8, ZFHX3, ZFP36, ZFTA, ZFYVE1, ZIK1, ZNF180, ZNF211, ZNF267, ZNF316, ZNF385A, ZNF585A, ZNF597, ZNF654, ZNF746, ZNF764, ZNF79, ZNF827, ZSWIM8

Down-regulated or lower (250):
ABHD14B, ACACA, ACAT1, ACAT2, ACP1, ACSL4, ACTG1, AK2, ALDH18A1, ALDH3A2, ALDH7A1, ALDOA, AMOT, AMZ2, ANO10, ANP32A, AP3M2, ARPC3, ATIC, ATP5F1A, ATP5F1C, ATP5F1E, ATP5MC2, ATP5MC3, ATP5ME,
ATP5MG, ATP5MJ, ATP5PO, ATPAF1, ATXN7L3B, BNIP3, BRK1, BTBD3, BTF3, BZW2, C19orf53, C1QBP, C22orf39, CA2, CBX1, CDV3, CHD1L, CLNS1A, CNBP, COL14A1, COPG2, COPZ1, COX15, COX6C, COX7C,
CRTAP, CS, CSDE1, CTPS1, CUTC, EBPL, ECI2, EEF1A1, EEF1B2, EEF1G, EIF2A, EIF2B3, EIF3I, EIF3K, EIF3L, EIF4A1, EIF4B, EMC3-AS1, ENO1, ENSA, EOLA1, EYA1, FAM162A, FBL, FDFT1,
FKBP1A, FKBP3, FTL, FUCA2, FUNDC2, GAPDH, GDE1, GINS2, GLA, GLUD1, GNL3, GPI, GTF2H2C, HDDC2, HINT1, HMGCS1, HNRNPA1, HNRNPA3, HNRNPR, HPRT1, IARS2, IDI1, IGFBP5, IMMT, IMPDH2,
INSIG1, INTS10, KCTD12, KCTD7, KPNB1, KYAT1, LAPTM4B, LARS2, LDHA, LDHB, LIG3, LRATD2, LTA4H, LTAP1, MAP2K6, MAPRE1, MID1, MRPL3, MRPL48, MRPS14, MRPS27, MSMO1, MTARC1, MTCH2, MYC,
NACA, NDUFB4, NDUFS5, NFYA, NIPSNAP1, NIPSNAP2, NLN, NOLC1, NPM1, NREP, NUCLEOLIN, PA2G4, PABPC1, PAG1, PAICS, PARK7, PARP1, PCBD1, PCCB, PDCD2, PDIA6, PEBP1, PFKFB4, PFN2, PGAM1,
PGK1, PGM1, PGRMC1, PKM, PLS3, PPA1, PPIA, PPP1R14BP3, PPT1, PRDX3, PRDX4, PRDX6, PRPS1, PRXL2A, PSMA1, PSMB2, PSMB7, PTDSS1, PTP4A2, RAN, RBBP7, RIOX2, RP11-423H2.1, RP11-641D5.1, RPL10,
RPL11, RPL12, RPL13A, RPL14, RPL15, RPL19, RPL22, RPL23, RPL23A, RPL23AP42, RPL3, RPL30, RPL35, RPL35A, RPL36A, RPL37, RPL37A, RPL4, RPL41, RPL6, RPL7, RPL7A, RPLP0, RPS20, RPS23,
RPS24, RPS25, RPS26, RPS27, RPS3, RPS4X, RPS8, RPSA, RSL1D1, RTF2, SCD, SET, SFXN4, SLC18B1, SLC25A3, SLC25A5, SLC7A2, SLIT2, SNAI2, SNRPD1, SNRPE, SOD1, SPEN, SQLE, SSB,
SUCLG2, SUMF2, SUMO3, TMEM18, TMEM230, TMEM97, TOMM20, TOMM22, TOMM6, TOMM7, TPD52, TPI1, TRIM16L, TRMT112, TSC22D3, TXN, UFC1, UQCRC2, UQCRQ, URI1, VDAC1, WARS2, WDR3, XRCC6, ZNF512

Gene list: Controlling Factor Protein Networks GSE57027 1
Study: GSE57027
